# BMS-707035

Organism: Homo sapiens
Source: Enrichr library LINCS L1000 Chem Pert Consensus Sigs
Set type: genes differentially expressed after treatment with a drug or compound
Resource: https://maayanlab.cloud/sigcom-lincs/#/Download

Up-regulated or higher (248):
ST3GAL5, AVL9, LPCAT1, LPIN2, LY6E, TMEM131, ENPP1, TMEM100, RAB3B, ADCY9, ITIH5, CEP170, ADRB2, SPINK2, DPYSL3, MGLL, MUC5B, TLE4, DCLK1, MSH2, ACAD8, ALOX15B, CD36, VAMP1, CDC25B,
RET, LAMA3, METTL9, ZBTB20, VEGFD, ALCAM, TYMS, CXCL14, PXDN, ZCCHC24, BCAM, IARS2, XPO7, DLC1, RPS27L, MAGED1, PRKDC, PDGFRL, MTUS1, HEATR1, CEACAM5, CHSY1, DEPP1, DCK, POLE2,
SACS, PCLAF, MTCL1, KCNS3, KRT14, MAB21L1, KLK7, DIPK1A, RGS5, MET, ME3, GNAI1, RPS4Y1, MFAP5, LPIN1, PPBP, STK17A, ASS1, RUFY3, SLC35A5, TCTA, BRD8, GAL, RBM26, TNNT1,
ELK3, TRIM22, SLIT2, PLEKHM1, PRKAR1A, LPL, ANPEP, DEGS1, PDZD2, MCTP2, SEZ6L2, FHOD1, ARFGEF1, EIF1AY, MCOLN1, SEMA3G, SLC39A8, SCAF4, SFTPC, RTN2, PDGFC, LPAR1, ANOS1, KIAA0930, RRM1,
RAD23B, ADGRG2, STAP1, RAPGEF2, SWAP70, CCNG2, HSD17B6, SCGB2A2, LAMP5, OPN3, ESR1, CADM1, OLFM1, CCNF, SFRP1, TENT4A, ERLIN2, THBS2, ATP9A, DAXX, SASH1, CD320, ST6GALNAC5, XYLT1, HNRNPA2B1,
EAF2, GUSB, TACC2, TMEM131L, SORL1, MAST2, IL6R, MN1, GTSE1, IFI27, CD55, AHNAK2, BICD2, NOLC1, TMT1A, ZDHHC6, MLPH, MCM2, SLC43A3, ISLR, PLAC8, GALNT6, PHTF2, FOXJ3, IGF1,
BARD1, ASPN, PIEZO2, MSLN, C3, PIP, CHST15, SCGB1D2, TXN, FABP5, HSPA8, PTGIS, SLC30A1, EEF1A2, KIF14, PFDN4, MCM4, FN1, NVL, MCAM, SELENOP, SNX1, OGT, DLK1, HOXC6,
FADS2, LGALS3BP, CYTIP, SLCO3A1, TARP, GOLGA8H, KDM5D, SFTPB, HACD2, SLC39A6, NCOA2, SYBU, GREM1, FKTN, FASN, CHRDL1, SRM, NUP85, LXN, FKBP3, MYH10, FABP4, POLR3G, JCHAIN, GAS1,
E2F2, CDC20, MYBPC1, PCSK5, BFAR, CXCL12, DTL, CPOX, CRABP1, ADRA2A, ACAT2, NOTCH2NLA, CHN2, S100PBP, RARRES2, SPP1, DNAJA3, DUSP7, HOPX, CCL19, IFI16, NLRP2, ITGB1BP1, PCTP, EXOSC10,
PFAS, CILP, EDRF1, GREB1, OSBPL10, CDH6, TIMP3, SFTPA2, ZNF512B, AZGP1, LSM5, TPBG, KLK5, TMED5, FARP1, SRPX, RFTN1, NCAPD3, COL14A1, PTHLH, COL16A1, HSPA1A, PLXNC1

Down-regulated or lower (248):
ABCG1, ABHD6, ACOT9, ACTC1, ADD3, AKR1B10, ALDH1A1, ALDH3B2, ANGPT2, ANXA1, ANXA11, ANXA2, AOC1, AP1M2, ARID5B, ASCC1, ATF3, ATP6V1F, BAMBI, BASP1, BBC3, BIRC3, BTG1, CAMK2N1, CAPNS1,
CAV2, CCL20, CCL5, CCNB1IP1, CD14, CD2, CD9, CDC42, CDC42SE1, CEACAM6, CEBPG, CETN2, CHI3L2, CIAO3, CIB1, CKB, CLIC3, CNN1, COL1A2, COL6A1, COMT, CP, CREB1, CREM, CRIP1,
CRISP3, CRYL1, CSGALNACT1, CSRP2, CTSZ, CXCL10, CXCL5, CXCL8, CYC1, CYCS, DACH1, DAZAP2, DEFB1, DHRS3, DIABLO, DKK1, DRC9, DYNLT1, EFHC2, EGR1, EMP1, EMX2, ENC1, ENO2, EREG,
EYA2, EZR, FAM107A, FDX1, FGFR3, FOSL2, FOXC1, FOXG1, FPR1, FTH1, FXYD2, G0S2, GATA2, GATA6, GATM, GFAP, GJA1, GPM6A, GPM6B, GPRC5A, GRAMD2B, GRIA2, GZMB, GZMH, HACD1,
HEBP2, HERC6, HGD, HLA-DMB, HLA-DQB1, HMGCS2, HNRNPA0, ID1, ID3, IFI44L, IFITM2, IFNG, IGFBP5, IL2RB, IL32, IQCK, JUNB, KLF9, KRAS, KRT13, KRT81, KYNU, LCK, LCN2, LEF1,
LGALS9, LGR5, LIN7A, LMO4, LTBP1, LTF, MAL, MAP1B, MAPKAPK2, MAPKAPK5, MDK, MGAM, MGAT4A, MLF1, MMP1, MMP12, MMP7, MRPS16, MS4A6A, MT1F, MYO6, NAGK, NAMPT, NCOA1, NDP,
NDRG1, NKX3-1, NME5, NR1D2, NR4A2, NR4A3, NRCAM, NRN1, NUPR1, OLFM4, P4HA1, PDGFA, PDXK, PER2, PERP, PFKL, PFKP, PFN2, PGAM1, PI3, PIN1, PKIG, PLBD1, PLOD2, PLPP3,
PODXL, POU4F1, PPP1R3C, PRMT1, PRR16, PSMF1, RAB25, RAB5C, RARRES1, RASGRP1, RBKS, RCAN1, RCAN2, RHOBTB3, RHOC, RNASE1, RNASE2, RRS1, RTL8C, S100A10, S100A2, S100A7, S100A8, S100A9, S100P,
SAT1, SCRG1, SERP1, SERPINA3, SERPINB1, SERPINB3, SGCB, SIK1, SLC25A14, SLC2A3, SLC38A1, SLC39A4, SLC4A4, SLC7A7, SLPI, SOSTDC1, SPA17, SRC, SSBP2, STAP2, STC1, STK38L, TAGLN2, TAX1BP3, TBC1D1,
TCIM, TGFBI, TKTL1, TLR3, TM4SF1, TMEM47, TNFAIP2, TNFRSF11B, TNFRSF12A, TPSAB1, TPSB2, UCHL1, UFC1, VAMP5, VAV3, VDAC2, VEZF1, VSIG4, VTCN1, YME1L1, YPEL5, ZIC1, ZNF331
